Gene list: Genes Up-Regulated In Genes Changed In HDACi 4B Treated Vs Untreated Friedreich Ataxia Carrier Blood Cells GSE30933
Species: Mus musculus
Database: Enrichr library HDSigDB Mouse 2021
Study: GSE30933
Set type: gene signatures collected for Huntington's disease research
Resource: https://www.hdinhd.org/

Genes (1034):
Arl2, Nrm, Rpl39l, Adrb2, Mrpl55, Neil1, Nipal3, Lig1, Rdh13, Fam234a, Mtmr11, Foxc1, Hdac3, Ak3, Sp140, Nsun5, Abca7, Gamt, Slc41a3, Hpcal4, Snx20, Fxyd5, Ctla4, Hook2, Stag3,
Otud5, Ilf3, Grin3b, Pmch, Cxadr, Trim69, Phf19, Fbxo32, Ppp1r35, Myadm, Pstpip1, Hoxb7, Il16, Podxl2, Col18a1, Ypel4, Syngr3, Clhc1, Gprasp3, Tmod4, Abca3, Vwf, Abtb1, Snai3, Nrtn,
Fgf9, Asb6, Faah, Ssbp3, Khnyn, Trabd, Csrnp2, Btn2a2, Wdr33, Foxd1, Chd9, Ypel1, Col6a3, H2bc6, Il24, Epha1, Slc44a2, Mfge8, Efhd1, Mmrn1, Tpst1, Plek2, Tpm2, Mvd, Casz1,
Coro6, Cdc7, Rab3ip, Atp23, Gnl1, Serpini1, Prss16, Lrg1, Itga5, Gtf2ird1, Rad9a, Fbln5, Noxa1, Pask, Slc25a23, Isyna1, Ap4b1, Tmem141, Map3k12, Fgf11, Fam216a, Rasal1, Pde9a, Stard10, Ctrc,
Calm2, Tef, Cplx1, Rala, Pofut2, Trnp1, Tlcd3b, Fance, P3h1, Smc1a, Pcsk5, Eef1a2, Decr2, Crocc, Clip3, Flt4, Cd5, Prkcq, Pold4, Plekhh2, Caprin2, Arhgap32, Acta2, Gpr171, Ormdl1,
Shisa2, Sirpa, Fahd2a, Zscan18, Ccdc66, Wdcp, Nktr, Dixdc1, Dhdh, Wfs1, Arap3, Dnhd1, Cmtm4, Sox12, Ric3, Ndrg3, Extl2, Sparc, Myo1g, Fxyd1, Smpdl3b, Pgap2, Kri1, L2hgdh, Cenpv,
Paxx, Fam117b, Tmem169, Golga7b, Hemk1, Epm2aip1, Spef2, Csad, Frmd6, Pidd1, Mxra7, Sarm1, Pfkm, Accs, Itgb7, Lpcat4, Map4k1, Xpnpep2, Vps13d, Mllt11, Lpin1, Pde5a, Rap1gap, Aqp3, Slc33a2,
Slc43a1, Mapk8ip3, Syne4, Fbxl15, Slc30a7, Foxp4, Metrn, Dpep3, Cdh23, Nde1, Cnn3, Zdhhc9, Zp3, Tmem74b, Wrap73, Gstm2, Mex3b, Ntng2, Ypel3, Icos, Dock9, Cacna1f, Ltc4s, Elovl4, Gabbr1,
Scmh1, Timm22, P3h4, Nt5dc2, Ezr, Ccdc136, Bicdl1, Mettl17, Scarf2, Ndc80, Dcxr, Ankrd55, Taf1d, Cldn7, Pcolce, Adck5, Muc1, Nt5c3b, Ybey, Tnk2, Acyp1, H2aj, Ang6, Tnnt1, Krt2,
Inpp4b, Apbb3, Cep95, Pnpla7, Rnf157, Cox19, Wdr6, Pafah1b3, Sp100, Atp2a3, Col6a2, Ccnd1, Ica1, Hdhd3, Ubac2, Prxl2a, Cd7, Krt18, F2rl1, Lrrc14, Prkab2, Tceal9, H2az1, Pias3, H2bc12,
Fbxl14, Prrt1, Myl6b, Sytl3, Mesp1, Itpkb, Muc20, Il23a, Eml3, Pced1a, St8sia1, Asprv1, Stard5, Rusf1, Rab11fip5, Prrt3, Fcsk, Pilrb2, Echdc2, Heyl, Foxd2, Nrgn, Septin3, Prg2, Dchs1,
Fam184a, Armcx2, Rwdd2a, Plekhg4, Rimklb, Coq10a, Acp6, Csnk1e, Nsmce1, Cd2, Capn11, Tuft1, Tmub1, Vamp5, Prpf3, Rexo5, P2rx1, Dgat1, Prrt2, Icam2, Efna4, Fads3, Skap1, Mrps21, Nipsnap1,
Ctsf, Efemp2, Cst6, Srrt, Cdk6, Jakmip3, N4bp2l2, Fndc11, Fam171a1, Pnma2, Hip1r, Klhl3, Rtn2, Myom2, Pmel, Pole, Csnk1g2, Dnajc12, Smap1, Cd200r3, Mamdc4, Farp2, Rcor3, Dgka, Mical1,
Szt2, Ppfia3, Erp27, Irf6, Smagp, Ctnnal1, Plekhg2, Dido1, Septin6, Ppm1j, Clk1, Cep68, Nosip, Prr14, Slc29a1, Septin4, Bcorl1, Smdt1, Coq3, Dyrk3, Pttg1, Axin2, Hsd17b6, Fan1, Cxcr6,
Wnt10a, Eno2, Elapor2, L3mbtl3, Ppp1r12c, Als2cl, Brat1, Rdh16, Capn12, Cdca7l, Ttc39c, Ccr7, Crat, Tmem44, Cyth4, Rims3, Pam, Arhgap33, Phldb1, Iqgap3, Tmcc2, Prr7, Efna1, Gng8, Bcl9,
Lzts1, Mad2l2, Kctd21, Plekha5, Evl, Tex14, Htra1, Cbx7, Hmgcl, Il18r1, Slc25a37, Dnajb2, Izumo4, Nmb, Xylt2, F12, Baiap3, Nabp1, Mib2, Fam241b, Rhoc, Epb41l5, Lrrc56, Elane, Phlpp2,
Gna11, Emd, Tmem145, Syp, Fzd3, Cxcr1, Psrc1, Cntnap1, Otub2, Rnase4, Col9a2, Fdxr, Zmynd10, Gnrh1, Ubqlnl, Gls, Mrpl43, Abhd8, Tbl1x, Jag2, Dhrs1, Mcemp1, Gzma, Pomc, Tkfc,
Clec12a, Mt3, Cbx2, Telo2, Adamtsl5, P3h3, Acadvl, Tbc1d20, Tut1, Birc3, Cldn12, Radx, Eif4g3, Cpt1b, Clybl, Fyco1, Dmac1, Taf1c, Vcl, Ablim1, Slc44a1, Zmiz2, Mpzl1, Plaat3, Bmerb1,
Card19, Icam5, Spsb2, Tmem243, Serpine2, Kcnd1, Trpc1, Adam15, Ssh3, Cfap70, Aldoc, Ltbp4, Ptp4a3, Bsdc1, Aig1, Klhl22, Sox8, Dok4, Reck, Myo1d, Lmbr1l, Cgn, Tcea2, Kifc2, Zmynd19,
Pard6a, Top3b, Ulk1, Mturn, Slc25a34, Tnfsf4, Slc22a17, Kmt2b, Nlrp12, Ap3m2, Paqr8, Hagh, Pdzd7, Hsf4, Bet1l, Rnf144a, Dlk2, Lrig1, Nme4, Cnpy4, Calm3, Dtx3, Irf3, Asns, Asphd2,
Mecp2, Rab24, Amot, Mdc1, Fgd3, Cbx4, Cep70, Ppp1r13l, Rnft2, Wdr27, P4ha2, Mapk3, Tubb3, Fgfrl1, Sgce, Txlnb, Ntn5, Wnt10b, Traf1, Zap70, Ephb6, Bspry, Mbd6, Fsd1, Ppp1r13b,
Cd6, Cd70, Ankrd6, Ahdc1, Selenom, Kmt5c, Slc26a6, Syt11, Nrde2, Dbn1, Ap1g2, Epn2, Lztr1, Pomt1, Gprasp2, Dgcr6, Fxyd2, Angptl6, Six5, Gpx3, Colq, Traf3ip3, Ano8, Klrg1, Nfe2,
Pomgnt2, Ppp1r16b, Gpr18, Atl1, Daglb, Wnt1, Jsrp1, Mllt6, Snrpn, Adamts4, Nos3, Upk1a, Ttc13, Epor, Myo18a, Capn3, Trmu, Cldn15, Crygs, Caly, Grk5, Fhod1, Dhrs13, Rbm17, Sh2d3c,
Map3k6, Ctif, Cubn, Rgs11, Ptk2, Zbtb48, Eef1d, Sv2a, Scnn1a, Cdk5rap3, Secisbp2, Dapk2, Rnf24, Cfap410, Tcea3, Camk2n1, Gata3, Prkch, Tubb4a, Adarb1, Fam181b, Lrch4, Cmtm8, Parp2, Mapre3,
Lzts3, Fez1, Zbtb21, Susd3, Kiss1r, E4f1, Map4k2, Gspt2, Fbxo44, Tead2, Myh3, Baiap2l2, Asap3, Itm2c, Arl4a, Pou2f1, Tmem106c, Snrnp70, Tbc1d10c, Stambpl1, Ndfip2, Nectin3, Rab33a, Il18rap, Gpd1l,
Clec5a, Prkcz, Ppp4r4, Itgb1bp2, Lgals6, Ccnd2, Lamtor4, Rps23, Rras, Maged1, Tktl1, Itpr3, Col1a1, Dhrs11, Rpl8, Pigx, Pfkp, Atf7ip2, Akna, Sapcd2, Vipr1, Npas1, Cry2, Cd96, Rassf7,
Cdc50b, Nup210, Kank3, Adm2, Atp6v0e2, Cr2, Cpne1, Rem2, Thra, Cel, Ring1, Cnot12, Ndrg2, Nkd2, Lama5, Pla2g4b, Stat4, Zbtb5, Pou4f1, Elapor1, Nckipsd, Gpc2, Pgghg, Plac8, Crip2,
Atp2b4, Ecrg4, Rgl2, Pth2, Ccnb1ip1, Plcg1, Myo1a, Rhbdd2, Cdc42ep5, Mamld1, Cep85, Yaf2, Lrrc28, Myom1, Ift140, Zbtb16, Tmem45b, Phf13, Cdkn2c, Def8, Dpm3, Ptov1, Ppm1n, Tsen54, B4galt4,
Spsb3, Tmem175, Robo3, Uckl1, Pkn3, Hecw2, Borcs6, Nme3, Rdh5, Adcy4, Crip1, Pcgf2, Ak1, Pfn2, Tspan9, Rnf19a, Patj, Zfp14, Rasgef1a, Olr1, Spg7, Nudt10, Pros1, Cnn2, Reep5,
Morc4, Tyk2, Cavin1, Mst1, Sh3bgrl2, Fcho1, Rogdi, Nsmf, Dennd3, Nr2f6, Galr2, Man2c1, Susd4, Prdm8, Ankzf1, Mutyh, Gfi1, Plxnb1, Ddit4, Fbxo2, Plxna3, Actn4, Stmn3, Gdpd3, Adhfe1,
Gse1, Sort1, Plcd1, Tafa1, Zdhhc11, C1qtnf6, Ptch1, Jarid2, Kir3dl1, Hspa2, Fxyd7, Maoa, Bnipl, Fhl1, Tmem59l, C1rl, H2bc15, Ccr9, Lcat, Sh2d2a, Ddx24, Zfp90, Col7a1, Cnfn, Tshz2,
Samd14, Flywch1, Dnah1, Kansl3, Mri1, Trim7, Amt, Tcfl5, Atg16l2, Icam4, Nr3c1, Trip10, Zhx3, Rapgef3, Chst12, Arid3b, Ephx2, Creld1, Rell2, Akap8l, Gfod2, Gak, Ces4a, Foxo4, Cdc37,
Wbp1, Apoa1, Cpsf4, Vps9d1, F5, Armcx4, Lypd3, Baiap2l1, Tut4, Dgkd, Tubg2, Flot1, Slc20a2, Nlrp2, Trib3, Acacb, Mast4, Acrbp, Apba3, Dnm1, Bricd5, Mypop, Klf12, Ube2l3, Nckap1,
Nphp3, Hnrnpdl, Pcnx2, Naa10, Tmem9, Akap7, Plekhf1, Mier1, Fam193b, Klhdc1, Pnp, Macrod1, Kat6a, Katnal1, Cdrt4, Pan2, Wdr59, Ankdd1a, Plxdc1, Dll1, Col6a1, Gbp2b, Id2, Bex3, Sh3bp4,
Mcm7, Lrrc1, Tmem140, Syngr1, Itk, Sucnr1, Ccdc106, Mrgbp, Rpl37rt, Sall2, Tmem71, L1cam, Sec31b, Rbm33, Cdkn1c, Ovgp1, Sh2d1a, Rsrp1, Man2a2, Gchfr, Filip1l, Sgsm2, Cyp2r1, H2bc21, Mtap,
Smad3, Ablim2, Marcksl1, Zgpat, Rps6ka5, Dusp14, Pcsk1n, B4galt3, Ptpn7, Tmem14a, Gtf2b, Tspan7, Tmem50b, Piezo1, Jaml, Unc45a, Sema4f, Llgl1, Stpg1, Fam3a, Gsto2, Nlgn2, Sipa1l1, Odad3, Ttc21a,
Krt73, Tjp3, Popdc2, Nmrk1, Dock3, Wdr54, Rabac1, Klrk1, H2bc14, Plekhb1, Bcl11b, Nrbp2, Rps6ka1, Garre1, Cdcp1, Zfp2, Nt5m, Polb, Mpz, Xpc, Hddc3, Mgp, Fyn, Atp6v1e2, Them6,
Slc16a11, Sirt4, Bcat2, Capn5, Tspyl2, Cdc42ep4, Ly9, Rinl, Tent5c, Trib2, Bcl6, Strada, Cyfip2, Ttc3, Rita1, Slc2a3, Sit1, Akap17b, Myh10, Spon1, Ier5, Pgap3, Reep6, Asic3, Habp4,
Napb, Lin7b, Ocel1, Hcn3, Eml2, Btbd2, Trpt1, Rnf216, Adamts6, Adgra2, Spry1, Prc1, Krt72, Itga2b, Vamp1, Tecr, Gls2, Kcnh3, Laptm4b, Pwwp3a, Pdzd4, Cdk9, Stx1a, Hcfc1r1, Hapln4,
Speg, Cxcr2, Snrnp200, Mpp2, Adgrl1, Kat8, Rfx2, Fam43a, Gal3st4, Srrm2, Npdc1, Ppil3, Qpct, A4galt, Zdhhc19, Gpat3, Gcat, Spink2, Arl3, Cbr3, Spsb1, Rpl13, Prkaa1, Tm7sf2, Alpk2,
Hax1, Fam50b, Ythdc1, Dennd2c, Ccdc14, Trim46, Cpt1c, Card10, Foxa3, Zfp82, Itga3, Kctd17, Ralgps1, Il3ra, Smarcd3, Fbxl16, Prpf4b, Slc29a2, Gdpd5, Ctc1, Ckb, Zfand2b, Yjefn3, Sting1, Tnnc1,
Tbcd, Sytl2, H3c13, Atxn7l2, Lrrc20, Irf1, Mpzl2, Eno3, Cldnd2
